Organism: Homo sapiens
Source: Enrichr library LINCS L1000 Chem Pert
Set type: genes differentially expressed after treatment with a drug or compound
Resource: https://clue.io/

Up-regulated or higher (203):
A2M ABCA1 ABCG1 ADD3 ADH1B ADRB2 AIF1 AKR1B1 ALDH1A3 ALDH5A1 ALOX5 ALOX5AP AMFR ANGPTL2 ANK3 ANKRD36B AP3S1 APLP2 APOD ASAH1 ASPN ATF3 ATP2C1 ATP5MG ATP6AP1
BBLN BNIP3L BSG CA11 CADM1 CCL18 CCL19 CCL5 CCN2 CCN3 CD302 CD36 CD84 CD9 CFD CHI3L1 CLEC11A CLEC7A CLGN CLU COL11A1 COL1A2 COL6A1 COL6A2 COL6A3
COXFA4L2 CPM CSF2RB CST7 CSTA CTBS CTSA CTSK CTSS CTSW CTTN CXCL10 CYBA DBI DNAJC15 DNASE2 ECHDC2 ECM1 ECM2 EGR1 EIF5A ENPP2 EPHA3 EPHX1 F13A1
FABP4 FBLN1 FCER1G FMO2 FOLH1 FRZB GAA GATAD1 GOLGA8H GPM6A GPNMB GPX3 GRIA2 GSN GUSBP3 H1-2 HCAR3 HIP1 HLA-DQA1 ICAM1 IDS IDUA IFI27 IFI44 IFI6
IFITM1 IGFBP7 IL1R1 IL2RG IL7R ISG15 ITGAV ITGBL1 KCNJ15 KCNMA1 LAMP1 LAMP2 LAMP3 LGALS3 LGMN LOC100170939 LOC100272216 LPXN MAN2B1 MAOA MFAP2 MME MMP12 MMP9 MXRA5
MXRA7 NDUFB2 NDUFS7 NIBAN1 NOTCH3 NPIPB3 NQO2 OLFML2A PDE1A PDGFD PDGFRA PDIA5 PFN2 PIGT PLAGL1 PLAT PLAU PLBD1 PLTP PLVAP PLXDC1 PROS1 PTCH1 QPCT RABAC1
RAP1GAP RCBTB1 REEP5 RGS5 RNASE1 RPL31 RPS5 RRAGD SAT1 SCARB2 SCPEP1 SEL1L3 SERINC5 SERPINF1 SFRP4 SFTPA2 SFTPC SH2D1A SH3YL1 SHANK2 SKP1 SLC75A1 SMA4 SNAI2 SNHG32
SPARCL1 SPON2 STAP2 STC1 STT3A TENT5A TGFA TGFB1 THY1 TIAM1 TIMP3 TMEM14B TNFAIP2 TPP1 TRA2A TRAC TRBC1 TSPAN31 TSPAN7 TUSC3 TYROBP UQCR11 UQCRQ VDAC1 VEGFA
WIF1 XIST ZNF91

Down-regulated or lower (114):
ADGRG6 AHNAK ALDH1A1 ARHGAP29 ASCC3 ASPM ATP1B1 AURKA BTG1 CA12 CANT1 CCNA2 CCNE2 CCT2 CCT5 CDC20 CDC42EP4 CDV3 CEBPZ CENPF CLTC CSE1L CSTF1 CTR9 DAG1
DDIT4 DLGAP5 DNAJA1 DNAJB1 EAPP ENC1 G3BP1 G3BP2 GINS1 HMGB2 HSP90AA1 HSPA1A HSPA8 ID2 IGFBP4 ILF2 IMP3 IPO7 IRS2 IVNS1ABP KEAP1 KIF14 KIF20A KIF23 KLF10
KPNA2 KRT15 KRT18 LBR LTF MCL1 MCM10 MED1 MKI67 MRPL17 MRPS30 MYC NFKBIA NMI NNMT NOC3L NOL11 NOP16 NOP56 PBK PBX1 PCNA PDE4B PLK1 PNP
POLE2 PPP1R12A PRC1 PRP4K PSMD12 PTGES3 PTRH2 PUM1 PWP1 RAD23B RAE1 RAN RBM38 RGS2 RNPS1 RRAS2 RRP1B SCAND1 SCGB2A2 SERBP1 SFN SLC38A2 SOX4 TFAP2C TFF1
TM4SF4 TMEM97 TMPO TNFRSF11B TOMM70 TOP2A TPX2 TUBB4B TXLNA USP1 WEE1 XBP1 ZFP36L2 ZNF395

Set: LJP006 HCC515 24H-A443654-10
